Palmatine (chloride)_SW 1271
Homo sapiens, Harmonizome dataset Tahoe Therapeutics Tahoe 100M Perturbation Atlas

Palmatine (chloride) perturbation in SW 1271 cell line (Tahoe Therapeutics)

Set type: drug perturbation
Association: gene-drug perturbation associations by differential expression of gene following drug perturbation
Measurement: gene expression by RNA-seq

Increased expression (100):
FNDC3B ITGB1 SMAD3 MACF1 SVIL RORA PALM2AKAP2 TRIO FMNL2 ASAP1 UACA PITPNC1 TBC1D8 ANXA2 DPYD VCL NPAS2 ATXN1 ITGA2 BASP1 NFAT5 PRKCA MAP3K5 BICD1 MBNL2
ARHGAP21 ASAP2 SLC38A2 ANO6 FBXL17 TGFBR2 ZBTB38 BCAR3 NALCN ITCH DST IGF2BP2 CRIM1 KLF12 ASXL1 ACTN1 MBNL1 DGKD RABGEF1 DLGAP4 MYCBP2 CEMIP2 EXOC4 RASAL2 SEMA3C
SEMA3A LRBA GPC6 TEAD1 STK24 AKAP13 EGFR FMN1 RHOBTB3 PRSS23 ATXN7L1 FNDC3A NAV2 SDC2 HSP90AA1 UBR3 TXNRD1 NR3C1 ARL15 ROCK2 PLEKHA5 RTN4 SYNGAP1 PHF3 ANKRD28
ERC2 ZBTB20 SCAF11 HERC4 SMYD3 JARID2 STAT3 CSNK1A1 WWC2 SMURF2 MAP3K2 AK1 NSMCE2 CASP4 SYAP1 PPFIBP1 IMMP2L TNRC18 KCNMA1 ZBTB44 SEPTIN9 ARID1B CDK17 SUCLA2 UBAC2

Decreased expression (100):
- GAPDH (glyceraldehyde-3-phosphate dehydrogenase)
- PTMA (prothymosin alpha)
- VIM (vimentin)
- TMSB10 (thymosin beta 10)
- TPT1 (tumor protein, translationally-controlled 1)
- HSPA5 (heat shock protein family A (Hsp70) member 5)
- TAF1D (TATA-box binding protein associated factor, RNA polymerase I subunit D)
- GNAS (GNAS complex locus)
- RPL23 (ribosomal protein L23)
- ZC3HAV1 (zinc finger CCCH-type containing, antiviral 1)
- RPS3 (ribosomal protein S3)
- RPS6 (ribosomal protein S6)
- RPS27A (ribosomal protein S27a)
- NPM1 (nucleophosmin 1)
- POLR2A (RNA polymerase II subunit A)
- HNRNPH1 (heterogeneous nuclear ribonucleoprotein H1)
- UBC (ubiquitin C)
- RPLP1 (ribosomal protein lateral stalk subunit P1)
- RPL35A (ribosomal protein L35a)
- RPS8 (ribosomal protein S8)
- HNRNPC (heterogeneous nuclear ribonucleoprotein C)
- PABPC1 (poly(A) binding protein cytoplasmic 1)
- HSP90B1 (heat shock protein 90 beta family member 1)
- RPL26 (ribosomal protein L26)
- LDHA (lactate dehydrogenase A)
- RPL27A (ribosomal protein L27a)
- RPL37 (ribosomal protein L37)
- RPS13 (ribosomal protein S13)
- EEF2 (eukaryotic translation elongation factor 2)
- DLG1 (discs large MAGUK scaffold protein 1)
- BIRC3 (baculoviral IAP repeat containing 3)
- RBM39 (RNA binding motif protein 39)
- RPL31 (ribosomal protein L31)
- FTL (ferritin light chain)
- PKM (pyruvate kinase M1/2)
- RPS17 (ribosomal protein S17)
- PNISR (PNN interacting serine and arginine rich protein)
- EGR1 (early growth response 1)
- OASL (2'-5'-oligoadenylate synthetase like)
- EIF1 (eukaryotic translation initiation factor 1)
- ENO1 (enolase 1)
- ENO2 (enolase 2)
- PRP4K (pre-mRNA processing factor kinase PRP4K)
- RPL32 (ribosomal protein L32)
- RPL37A (ribosomal protein L37a)
- RACK1 (receptor for activated C kinase 1)
- IFIT2 (interferon induced protein with tetratricopeptide repeats 2)
- RPL19 (ribosomal protein L19)
- S100A9 (S100 calcium binding protein A9)
- DEK (DEK proto-oncogene)
- B2M (beta-2-microglobulin)
- RPS23 (ribosomal protein S23)
- SAFB (scaffold attachment factor B)
- S100A10 (S100 calcium binding protein A10)
- SCFD1 (sec1 family domain containing 1)
- RPS25 (ribosomal protein S25)
- IER3 (immediate early response 3)
- EIF2S2 (eukaryotic translation initiation factor 2 subunit beta)
- PNRC1 (proline rich nuclear receptor coactivator 1)
- RPL36 (ribosomal protein L36)
- SERPINE2 (serpin family E member 2)
- SDC4 (syndecan 4)
- RPL30 (ribosomal protein L30)
- CXCL8 (C-X-C motif chemokine ligand 8)
- RPL15 (ribosomal protein L15)
- IGFBP3 (insulin like growth factor binding protein 3)
- RPS15 (ribosomal protein S15)
- IFIT3 (interferon induced protein with tetratricopeptide repeats 3)
- ARPC2 (actin related protein 2/3 complex subunit 2)
- NAP1L1 (nucleosome assembly protein 1 like 1)
- CHSY1 (chondroitin sulfate synthase 1)
- HLA-B (major histocompatibility complex, class I, B)
- RPS29 (ribosomal protein S29)
- RPL5 (ribosomal protein L5)
- H3-3B (H3.3 histone B)
- NUCKS1 (nuclear casein kinase and cyclin dependent kinase substrate 1)
- RPL34 (ribosomal protein L34)
- SIPA1L3 (signal induced proliferation associated 1 like 3)
- MARCHF6 (membrane associated ring-CH-type finger 6)
- RPS16 (ribosomal protein S16)
- RPL4 (ribosomal protein L4)
- OXSR1 (oxidative stress responsive kinase 1)
- KTN1 (kinectin 1)
- PCBP2 (poly(rC) binding protein 2)
- AP3B1 (adaptor related protein complex 3 subunit beta 1)
- HM13 (histocompatibility minor 13)
- AGAP1 (ArfGAP with GTPase domain, ankyrin repeat and PH domain 1)
- HSP90AB1 (heat shock protein 90 alpha family class B member 1)
- TPX2 (TPX2 microtubule nucleation factor)
- UBB (ubiquitin B)
- PRRC2C (proline rich coiled-coil 2C)
- NUP58 (nucleoporin 58)
- CREBRF (CREB3 regulatory factor)
- CSDE1 (cold shock domain containing E1)
- RPL12 (ribosomal protein L12)
- RPS27 (ribosomal protein S27)
- KHSRP (KH-type splicing regulatory protein)
- ASH1L (ASH1 like histone lysine methyltransferase)
- BRD4 (bromodomain containing 4)
- PICALM (phosphatidylinositol binding clathrin assembly protein)
